Organism: Homo sapiens
Source: Harmonizome dataset Carcinogenome Chemical Perturbation Carcinogenicity Signatures
Set type: small molecule perturbation
Association: gene-small molecule perturbation associations by differential expression of gene following small molecule perturbation
Measurement: gene expression by L1000 assay

Increased expression (42):
SPAG4, GATA2, MNAT1, SLC25A14, MCOLN1, STAP2, ACAA1, COMP, SLC38A6, GFOD1, PNPLA6, ABCF1, ZNF184, GTF2H4, CGRRF1, C5, DYNLL1, RBBP5, F7, FAM174C, RNF144A, SECISBP2, PLEKHJ1, RTF2, RABIF,
TRMO, ADAT1, HLA-DMA, HOXA10, MEX3D, PRR7, PKIG, CNRIP1, NEMF, TCFL5, DNAJC9, ZNF276, MTARC2, TPD52L2, ZNF280D, OBI1, TOGARAM1

Decreased expression (18):
ETFB, ACOT9, TIMP1, SGK1, REEP5, MT1X, PIH1D1, TUBA4A, KRT14, RAP1GAP2, EXOSC4, CPE, CRYAB, PRDX4, SUPV3L1, DKKL1, PCOLCE2, PRAF2

Gene set: CRCGN016_MCF10A.TP53.M_24H:N01
benzene 98.3 um perturbation at 24 h in MCF10A.TP53.M (Carcinogenome)
